# Prkaca KO mouse GSE2413 sample 940

Organism: Mus musculus
Source: Enrichr library Gene Perturbations from GEO
Set type: genes differentially expressed after knockdown, knockout, mutation or overexpression of the named gene
Resource: http://www.ncbi.nlm.nih.gov/geo/

Up-regulated or higher (243):
3830403N18Rik, Aars1, Ahsa1, Amd1, Anln, Arf2, Arln, Asf1b, Asns, Atad3a, Atf5, Aurkb, Azin1, Bcat1, Birc5, Bnip3, Bub1b, C1qbp, Cacybp, Cad, Cadm1, Casp1, Ccna2, Ccnb1, Ccnb1ip1,
Ccnd3, Ccne1, Ccne2, Ccnf, Cct7, Cd2, Cdc45, Cdc6, Cdca7, Cdk1, Cdt1, Cenph, Cenpn, Cep55, Chac1, Chchd6, Chdh, Cinp, Clic4, Cox6a2, Cse1l, Cth, Ctps1, Cxcr4, Cyb5r1,
Cyp2c23, Ddhd2, Dek, Dhfr, Dis3, Dnmt1, E2f8, Eef1e1, Eid1, Eif4ebp1, Eme1, Eprs1, Ercc6l, Esf1, Exo1, Exosc2, Ezh2, Fabp4, Fabp5, Ferry3, Fkbp5, Ftsj3, Gars1, Gart, Gins1,
Glrp1, Gm2223, GM3601, Gm8096, Gnl3, Gpt2, Gsr, H2-T3, Hells, Herpud1, Hmga1b, Hnrnpd, Hprt1, Hsp90aa1, Hspd1, Hsph1, Iars1, Ifi202b, Ifi204, Ifrd1, Ifrd2, Il10, Immt, Ipo7, Kif11,
Kif20a, Lrr1, Lrrc40, Lsm3, Mad2l1, Mbnl3, Mcm2, Mcm3, Mcm4, Mcm5, Mcm6, Mef2b, Melk, Mogs, Mtbp, Mthfd1, Mthfd2, Mybbp1a, Mybl2, Naf1, Nars1, Ncapd2, Nhp2, Noct, Myc,
Nolc1, Nop2, Nop56, Nop58, Nrp1, Nsun2, Nuf2, Nup107, Nup160, Nup210, Nup37, Nup85, Nupr1, Orc1, Orc2, Orc6, P2rx3, P4ha1, Pbk, Pck2, Pfkp, Phf10, Phlda1, Pimreg, Plekha1,
Plk4, Plod2, Pno1, Pola1, Pold1, Pold2, Pole, Pole2, Pole4, Ppat, Ppid, Pradc1, Prps1, Psat1, Psph, Ptcd3, Ptcra, Ptges3, Lars1, Pycr1, Racgap1, Rad18, Rad51ap1, Rag1, Ranbp1,
Rbbp7, Rcc1, Rcc2, Recql4, Reep6, Rev1, Rfc5, Rgl3, Rhox5, Rpa3, Rpia, Rrm1, Rrm2, Rrp15, Rrs1, Ruvbl2, Scarb1, Scpep1, Setd6, Shcbp1, Shmt1, Shmt2, Skp2, Slc1a4, Slc1a5,
Slc2a1, Slc7a11, Slc7a3, Smyd5, Snord47, Srm, Stc2, Stra6, Suclg2, Tars1, Tbc1d10b, Tcf19, Tex52, Tfdp1, Tfpi, Tfrc, Timcc, Timeless, Timm8a1, Tipin, Tk1, Tmem97, Tomm40, Tpi1, Trib3,
Trim2, Trim35, Trim37, Trip13, Trnt1, Uhrf1, Ung, Usp1, Usp39, Utp18, Wee1, Xlr3b, Xpo5, Xpot, Rad51, Yars1, Zmynd19, Zwilch

Down-regulated or lower (357):
1200015M12Rik, 3930401B19Rik, A630072M18Rik, Abcb1a, Abcb1b, Ablim1, Acads, Acer2, Ccr9, Actn2, Adcy6, Adgrg3, Agfg1, AI837181, AIM1, Aim2, Amot, Ankrd44, Anxa11, Anxa6, Ap1ar, Appl2, Por, Arhgap4, Arhgap45,
Arhgef1, Arid5a, Arpc3, Atp8a2, Atp9b, Baz2b, BC005685, Bcl2l11, Bloc1s1, Bnip3l, Btg1, Btg2, Bzw2, C79468, Cacna1c, Cacnb3, Carhsp1, Ccm2, Ccng2, Ccpg1, Ccr7, Cd1d1, Cd28, Cd300lf, Cd37,
Cd53, Ceacam1, Celf2, Cerk, Chd7, Chmp1b, Chrnb1, Clk1, Cln3, Cmtm6, Cnn2, Cnot6l, Cotl1, Cox7a2l, Cpt1a, Crem, Crip1, Csad, Ctla2a, Ctla2b, Ctla4, Ctsa, Ctse, Cxcr6, Cyb5a,
Dennd2d, Dgka, Dip2b, Dlgap4, Dnai4, Dnajc15, Dnase2a, Dok2, Dpp4, Dppa2, Dppa4, Dusp1, Dusp10, Dync1i2, Dynlt5, E430024C06RIK, Eci2, Edaradd, Emb, Endou, Eps8, Epsti1, Ercc5, Esm1, Esyt1,
Ets1, Evi2a, Fam107b, Fam117a, Fbxl12, Fermt3, Fos, Foxo1, Frat2, Fyb1, Gabarap, Gadd45a, Gata3, Gba1, Gbp6, Gbp8, Gfi1, Glrx, Gm11944, Gm15498, GM19420, Gmfg, Gmip, Gnai3, Gnb4,
Gpam, Gpsm1, Gpsm3, Gramd1a, Gramd2b, Greb1, Gstt2, Gypc, Gzma, Gzmb, H1f2, H2-T23, H2ac25, H2bc27, H2bc4, Hacd2, Hbp1, Hcls1, Hes1, Hivep1, Hmgcs2, Id2, Ifi47, Ifit1, Ifnar1,
Ifngr1, Ift20, Igtp, Il12rb1, Il16, Il2rg, Irf8, Isg15, Isy1, Itgb2, Itk, Itm2c, Itpkb, Jak2, Kat6b, Kcnn4, Lamp2, Laptm5, Ldlrap1, Lgals7, Lgals9, Lime1, Lims2, Lipa, Lmo4,
Lpxn, Lrp10, Lrrk2, Ltk, Maged1, Man1a, Map1lc3b, Marcksl1, Mcub, Mef2d, Mgst2, Mlec, Morf4l2, Mrtfa, Ms4a6b, Mta3, Mxd4, Myb, Nmi, N4bp2l1, Nabp1, Naip2, Naip5, Naip6, Natd1,
Nbeal2, Ndst2, Neat1, Nedd9, Nin, Npc2, Nr3c1, Nr4a1, Nsun4, Nucb1, Olig3, Pafah2, Patj, Patz1, Pcmtd2, Pdcd4, Pde1b, Pdlim2, Pecam1, Peli1, Pglyrp2, Phkb, Pink1, Pitpnm1, Pld3,
Plekha2, Plekhg2, Plin2, Plin3, Pmepa1, Pmm2, Pnpla7, Pnrc1, Pparg, Ppdpf, Ppm1m, Ppp1r18, Prdx5, Prkar1a, Prkca, Prkcq, Prkd2, Prmt2ip, Prr13, Psmb10, Ptk2b, Ptp4a2, Ptpn18, Ptpn22, Ptprcap,
Ptpre, Rac2, Ralgps2, Ramp1, Ramp3, Rapgef3, Rasa3, Rasal3, Rbpms2, Rgcc, Rgs2, Rhoh, Rnasel, Rnaset2a, Rnf130, Rnf145, Rps6ka1, Rsrp1, Rybp, Samsn1, Saraf, Sash3, Scel, Scg5, Sell,
Selplg, Serpinb9, Sesn1, Sesn3, Sgip1, Sgk1, Sh2d2a, Sh3kbp1, Shisa5, Sidt2, Sigirr, Sla2, Slain1, Slamf1, Slamf6, Slc22a3, Slc25a20, Slc2a3, Slc35d1, Slc37a3, Slfn2, Smc4, Socs3, Sp100, Spata13,
Spats2l, Spo11, Srgn, St6gal1, St8sia1, St8sia4, Stat1, Sting1, Stk17b, Sun2, Syt13, Tax1bp3, Tceal1, Tecpr1, Tex2, Tgtp1, Tktl1, Tmem140, Tmem229b, Tnfaip8, Tnfrsf18, Tpm4, Tpp1, Tprg1l, Tpst2,
Trafd1, Trat1, Trib2, Trim11, Trp53inp1, Trp53inp2, Trpv2, Tspan13, Tspo, Tspyl4, Tuba1a, Tubb2a, Tubb2a-ps2, Tubb2b, Txk, Txlng, Txndc16, Txnip, Ube2r2, Uggt1, Vps26a, Vps33b, Vps37b, Wdtc1, Wif1,
Wipf1, Yaf2, Ypel3, Ypel5, Zbp1, Zfp53, Zmynd8

Study: GSE2413
